Organism: Homo sapiens
Source: Enrichr library RNAseq Automatic GEO Signatures Human
Set type: genes differentially expressed between conditions of a GEO RNA-seq study

Up-regulated or higher (250):
CHML, ZKSCAN8, SLC24A1, NDRG1, CRYBG3, CALD1, SLC25A24, BHLHE41, PDK1, HOXA13, ASAP2, HK2, PSD3, CEP152, H4C15, BNIP3L, G2E3, SPICE1, IFT81, RAB8B, TCTN1, OXR1, UBE2Q2P1, GOLGA8A, TNIK,
ZC3H13, WASHC4, SLC2A1, CEP170, CEP295, RASEF, P4HA1, LIMA1, ACSL4, MIA3, RPGRIP1L, DDIT4, ANKRD37, PFKFB3, EGLN3, MRTFB, PCSK5, DMXL2, KIAA0232, ARL10, HIVEP2, HIF1A, MYSM1, SERTAD2, EGLN1,
LRRC37A4P, HOOK1, SNX13, CCDC144BP, STON1, PNMA2, KLF8, LRRC40, KIF14, CDC14A, PHF3, PRKCI, RAD51AP1, AF011889.5, DYNC2I1, CPOX, LMBRD2, PRPF40A, ZNF711, ETAA1, RLF, ZNF395, SHPRH, CCP110, STRA6,
TFRC, SYNJ2BP, PRSS12, RP11-274B21.1, ARID4B, PLOD2, NEMF, TBC1D8B, AHI1, CHD9, AP000769.1, NCR3LG1, HOMER1, AFDN, CPLANE1, WRN, EDIL3, PNISR, UGGT2, ANKRD36C, TRIM33, SLIT2, GPRASP1, ZDBF2, CCDC14,
SLC25A36, LRRFIP1, AASS, SRPK2, LAMA3, TANC1, CHD1, TET2, SYNGAP1, COL25A1, DDI2, DNAH6, SENP7, JAKMIP2, SDAD1P1, LRRC37A9P, TET1, BTAF1, AQR, RBM25, DZIP3, PPFIA4, PIK3C2A, FNDC3B, RIC1,
LRP1, TSPAN6, ALDH1L2, ADAMTS1, APOLD1, SREK1, ANKIB1, ANKRD18A, LMLN, ANKRD36B, TUT4, USP45, TMF1, BNIP3, LOX, BBS7, ITGA1, NEFL, CAPRIN2, CARF, TULP3, LZTFL1, ANKRD31, WSB1, MYO6,
TTC14, BDP1, KMT2E, STC1, AL109923.1, PHF6, OCRL, GBE1, SMC5, SLC44A5, PLEKHH2, SEC23A, RBL2, MMP2, HILPDA, RGPD8, FAM161A, MIS18BP1, KLF12, ITPR1, MORC3, TMEM45A, PGK1, RP11-497H16.5, CLCN3,
SLC2A3, POFUT4, IRS4, BHLHE40, SNAPC1, RP11-449H3.3, ENO2, KIF21A, VCAN, NKTR, DNAJC10, ASH1L, TENM1, CCDC191, CFAP70, TMEFF1, USP28, ANKRD36, AC096949.1, ZNF449, RP11-438J1.1, AL135791.1, GOLGA2P5, B4GALNT2, ALDOC,
UTRN, PFKFB4, CACNB4, CEP120, ARID4A, BLTP1, UFL1, MED13L, NPHP3, ARPC3, BPTF, SMARCA1, PPP1R12A, CCDC82, RP11-244H3.4, RAPGEF2, KDM3A, CTD-2192J16.17, GOLIM4, FAM234B, ROBO2, GNPTAB, NSFP1, ADAMTS20, SLK,
MNMIP1, U2SURP, GULP1, NHSL2, ANKRD40, SASS6, SULF1, PRP4K, WDR27, NRN1, DENND4C, GCNT2, ZEB2, CCDC90B, RNF169, TMEM255A, RP11-544M22.13, RP11-488L18.4, POLK, BMS1P1, CSPG4P12, SHOX2, HYCC1, ZNF254, AGTPBP1

Down-regulated or lower (250):
CDT1, AC004057.1, AC012314.4, SUPT16H, HOXA10, GPRIN1, SPC24, DDT, TOMM20, RPS21, RBM42, MT2A, GJA1, LIN52, TOMM7, SCAMP3, NUDT1, RRS1, TSNAX, TRMT2A, SRM, SPR, TALDO1, CENPM, SCG3,
ADI1, SLC39A3, CDC42EP1, BTBD6, UBL5, ZCCHC12, ALYREF, HACL2, RPS19BP1, NDUFAF8, RPS26, RPL36AL, AC012314.2, ITPA, LLNLF-176F2.1, HGH1, MT-ND2, CHAC1, GEMIN2, USP19, ABHD17C, ANXA1, AIRIM, TRMT61A, MTPN,
YDJC, RP11-326A19.5, HOXA9, ASNS, APTX, NOL6, IMP3, SERTAD1, UNG, C1orf122, MCL1, LRRC59, ZDHHC7, TBC1D13, FZD8, MTATP6P1, PLPPR2, CEBPA, COPS5, CALB1, POLR2I, SRPRB, VMA12, ISL2, FAU,
WDR82, JKAMP, UBE2J2, REEP1, DUS1L, FOXQ1, ETV5, UBR7, PIGA, TRIM28, RPS29, PAFAH1B2, POLE4, DCXR, SNRPF, DDX39A, DPH2, SLC52A2, RPS16, EXOSC4, C8orf82, LGALSL, SLC1A5, EIF1, ZDHHC18,
CNPPD1, ZACN, TRAPPC5, SNRPB, PKMYT1, TMEM115, IFRD2, MRPS2, NAT9, FGF13, DDX56, POLR2L, ARRDC4, COMMD5, COQ10B, PSMA2, EXOSC5, AC012314.5, TSSC4, ADRM1, RPS12, SPRN, BCAP31, TEX261, H2AZ2,
PDRG1, PSMG3, HSPBP1, TSR3, MRPL12, ZNRD2, UBALD1, ANXA7, HES4, MT-ND3, SLC68A1, CD320, SSNA1, RAB5IF, RPS15, GLA, MAPK11, ANAPC11, PRKAB1, JTB, EI24, C19orf25, KRT18, SLC7A5, ARFIP1,
LRRC75A, PAXX, STEEP1, RPS28, STRA13, CPNE1, ATP1A3, MT-CYB, H4C14, PUSL1, SCO2, SLC3A2, HRAS, OST4, TRIB3, TSEN15, TMEM179, EIF3CL, CPSF2, FAM174C, LLNLF-173C4.2, RASSF1, SDF2L1, SSU72, BMP2,
HMGN2, PPIF, G0S2, SHMT1, RRP12, RPLP1, ELOF1, TRIAP1, MRPS12, AC012314.1, LSM2, CD81, ARMC6, TST, XRCC3, C12orf57, NDUFS8, AC012314.6, GABARAPL2, EEF1D, CD44, NKAP, SLC19A1, MT-ATP6, ACAT2,
STMN3, CDKN1A, TIMM13, PEF1, RPLP2, PPIL1, SLC39A14, COPS9, HBA1, NAGK, RPS5, RPL28, ZCCHC24, SDC2, EIF6, ATP6V0E2, RPL10, PSMB5, CBX6, NTMT1, C19orf48P, AP2S1, NEFH, SLC27A4, MRPL20,
ADISSP, GADD45B, OVCA2, CGA, LRATD1, THAP7, GABRD, MRPL23, ATP6V0B, PUS1, TEX264, JMJD4, RBX1, MYCBP, KEAP1, AURKAIP1, YIF1A, NDUFB2, ZBED3, GTF2H5, CCND1, AC012314.3, ACTG1, EXOC4, INSYN1

Gene set: Internal Exon Usage End GSE60391 1
Study: GSE60391
